Organism: Mus musculus
Source: Enrichr library SysMyo Muscle Gene Sets
Set type: genes differentially expressed in disease samples or models against controls
Resource: http://sys-myo.rhcloud.com/

Down-regulated or lower (135):
Nudt12, Gdap2, Col1a1, Srsf7, Btaf1, Atp1b4, Myct1, Lin54, Faf2, Wdr82, Met, Oxct1, Kbtbd7, Fubp1, Zfand2a, Bet1l, Zfp142, Tmem129, Malat1, 1110059G10Rik, Tpm2, Rrs1, Zfp729a, Zfp770, Zc2hc1c,
Zbtb11, Aopep, Snhg26, Yod1, Snip1, Txnrd1, Atp6v1a, Mocos, Nelfa, Zfp871, Ptgr1, Itm2a, Edem3, Dnajb9, Hspa13, Atg12, Mrln, Yipf5, Txlng, Srrm2, Impact, Ecrg4, P2rx6, Sparc, Cbll1,
Zfp655, Depdc7, Ppp1r27, Azin1, Zfp207, Arhgap18, Gclm, BC005561, Serp1, Twf2, Plpbp, Ndel1, Rnf115, Cltc, Zbtb43, Pom121, Wnt11, Rtn3, Srxn1, Caml, Meox2, H3f3b, Sh3bp2, Pdia3, Actc1,
Hmox1, Taf7, Ist1, Zrsr2-ps1, Kdr, Ibtk, Ddx3x, Dmrt2, Zkscan3, Mtmr4, Josd1, Zfp281, Hapstr1, Riok2, Msantd4, Tmem39a, Ccnt1, Ddx3y, Nfatc2ip, Luc7l, Ammecr1l, Ehhadh, Sap30, Ubfd1, Rae1,
Zfp64, Wwtr1, Col1a2, Abhd4, Epm2aip1, Midn, Hnrnpdl, Mad2l1bp, Smg5, Zkscan1, Gtf2b, Tgif1, Yrdc, Prpf39, Hspa5, Tmem167, Fbxo30, Necap1, Prpf38b, Cpeb1, Rlim, Fbxo4, Rnf4, Hspb8, Gpatch1,
Gadd45b, Mettl6, Hbp1, Tsr2, Xpot, Thoc2l, Atf4, Cdc42se1, Zwint, Efna1

Set: MGS968 Murine age8wk skel muscle high fat diet v WT E-BAIR-11
Study: E-BAIR-11
